Organism: Homo sapiens
Source: Enrichr library LINCS L1000 Chem Pert Consensus Sigs
Set type: genes differentially expressed after treatment with a drug or compound
Resource: https://maayanlab.cloud/sigcom-lincs/#/Download

Up-regulated or higher (246):
ABCC4, ACAT2, ACE2, ACSM3, ADGRG2, ADGRG6, ADIRF, AHNAK2, AIMP2, ALDH3B2, ALG3, ALG8, ALOX5, AMIGO2, ANXA3, ANXA4, AOPEP, APOL1, ARG1, ARPC5L, ASRGL1, ATP10A, AXL, BGN, BST2,
C2CD5, CAPN3, CBFB, CBR3, CBX3, CD300A, CD69, CD72, CD79B, CDC45, CEACAM5, CEACAM6, CHAC1, CLDN1, CNDP2, CNPY3, COL10A1, COL11A1, COL1A2, COL2A1, COL4A3, COMP, COX7A2, CRISP3, CRYAB,
CTSE, CTSO, CXCL14, CYP3A5, CYTL1, DAPK1, DDX21, DHFR, DKK1, DKK3, DLK1, DNA2, DNAJA3, DNAJC9, EGFL6, EIF1AY, EIF4G2, EIF5, EIF5A, ELF3, ENPP4, FAM111A, FBLN2, FCGR3B, FERMT1,
FKBP10, FRZB, FSTL1, FUT8, FXYD2, GALNT3, GGCT, GLS2, GOLGA8H, GOT2, GPX2, GRP, GSAP, GTF2H4, GUCY1A1, HAL, HAMP, HAVCR1, HMGN1, HMGN3, HOXC6, HS3ST1, HSPB8, IFI27, IFI44L,
IFI6, IFIT1, IFITM1, IFRD2, IKBKE, INHBA, ISG15, ITPR3, KAZN, KCNJ16, KCNS3, KCTD14, KIF18B, KLF5, KRT16, KRT19, KRT5, LAMC2, LAPTM4B, LCN2, LDHA, LGALS3BP, LGR5, LRRC36, LSM5,
LUC7L3, MAGED1, MAP9, MET, MFAP3L, MGP, MMP10, MMP7, MRPS16, MSLN, MX1, MXRA7, MYBL1, MYBPC1, MYBPC2, MYLIP, NNMT, NPR3, NPTX2, NPY, NPY1R, NSG1, NTM, NTS, NUP93,
NXF3, OAS1, OAS2, OAS3, ODC1, P3H2, P4HA1, PAK1, PAN2, PCNA, PDGFA, PDIA3, PDZK1IP1, PLA1A, PLAAT3, PLAU, PLEKHB1, PLK1, PLK2, PLLP, PLS3, PNN, POSTN, PPFIBP1, PRR7,
PRSS21, PRUNE2, PSMD2, PSMG1, PTGIS, PTHLH, PTPRCAP, PXDN, QPCT, RARRES2, RBBP8, REPS2, RGS1, RPIA, RRAGD, RSAD2, RTP4, S100A2, S100P, SCGN, SERPINI1, SIM2, SLC15A2, SLC75A1, SLC7A5,
SLCO4C1, SLPI, SNX6, SORBS1, SPARC, SPATS2L, SPINK1, SPINT2, STEAP1, STK10, STK26, STK32B, STX3, SULF1, SYNE1, SYNM, TCN1, TESC, TEX261, TFAP2A, TFF2, THBS2, TIMM17B, TM7SF3, TMED9,
TNFAIP6, TNFSF4, TNIK, TNNI2, TRA2B, TRIM14, TSPAN8, TTC17, UCHL1, UPK1A, VCAM1, VCL, VNN1, VPS35, WIF1, YBX2, ZBTB20, ZDHHC11, ZNF165, ZW10, ZWINT

Down-regulated or lower (245):
TRPS1, MARK4, SMPDL3A, AKAP9, FIS1, CTNNA1, CD14, CAMK2N1, GLUD2, KIF3B, EREG, TSPAN7, POLR2J2, MYOF, AKAP12, ESR1, FAM3C, PPL, S1PR1, SRPK2, MSMO1, TLE5, BCL3, CPVL, CD93,
DEPTOR, FOXD1, CPD, COG5, SSX1, CSRP2, CSTA, HDDC2, NMT2, TBC1D9, PRSS8, TSC22D1, LY96, LEF1, HECA, HEBP1, FOXO1, RRP12, WBP2, CEBPB, RFC2, ZNF423, ADPRM, POR, FABP4,
CLU, ZNF277, RHOB, PDP1, THEMIS2, ABCG2, PSAP, AUH, KDM5B, ARID4B, SLC31A2, CRABP2, PALLD, PLD3, GPRC5A, EMX2, APOD, IER5, SATB2, ZEB2, MT2A, PID1, ACSL1, MAN1C1, CAPG,
NOTCH3, RFTN1, NR2F1, FSD1, SFRP1, ANXA1, SHOX2, HMG20B, RAI14, MICALL1, CD55, BRD4, ZNF467, SLC5A6, LRRC17, FTH1, VWF, GRINA, CRIP1, SPRED2, DPYD, PMP22, EGR2, CA4, CXCL13,
SEC24D, TFPI, ZFP36L2, MAFB, IRS1, SETBP1, EPN2, DHRS9, IGF2BP3, ATG5, CYP1B1, IGFBP5, ZKSCAN1, PITPNC1, FZD7, TLR4, ADAMDEC1, CEMIP, PLTP, CLDN8, LDB2, PANK3, ADM, TIE1, CCL19,
EFR3A, PUS7, EFEMP1, CEP68, ZNF394, PLCB1, TXNL4B, BACH1, ARHGEF3, ZNF430, SPARCL1, LAMA4, CCR7, DMXL2, SERINC5, WDR7, TMEM176B, LTF, ATP2B1, PHLDA2, CPSF1, HNMT, S100A9, LEPR, DNAJB1,
MDFIC, MRTFB, DNAJB9, ZNHIT1, RMND1, CLIP3, CDK6, TIMM9, PTGER4, RSL1D1, RPS6KA2, SNCAIP, DLD, WLS, NDFIP1, S100A8, FUCA1, CDKN1A, ATXN1, F3, MAGEA6, UGDH, SLC39A6, BLVRB, CRK,
SLC7A11, COL4A5, KLF4, OLFML2A, PPP2R5E, IKZF1, HIC2, DUSP14, MT1X, CD36, SHC1, VPS28, ENPP2, SINHCAF, NCAM1, RREB1, ACVR1B, KLRB1, NDRG1, ELP1, MAGEA3, AKR1C3, MEOX2, PDE2A, SALL1,
ADAP1, KLF9, EDN3, PNMA1, IL6, SEC24A, KCTD12, EFHD2, RAB9A, EPHX1, NT5DC2, GPX4, FBXL12, RGCC, MARCKS, PTPRG, ADH1B, CLMN, BASP1, RNH1, MAGEA12, CFD, NAMPT, PLIN3, OPN3,
HSD11B2, CDK14, PLPP3, TGFBR3, TGM2, LITAF, MYCN, KLHL2, ENO2, IL7R, SOX11, ANK2, NRCAM, ITK, GLUL, BSG, TPM4, CLIC2, HERPUD1, LGALS1

Gene set: Metrizamide
